# CVB3_30min-Infection_None_GSE697

Organism: Homo sapiens
Source: Harmonizome dataset GEO Signatures of Differentially Expressed Genes for Viral Infections
Set type: virus perturbation
Association: gene-virus associations by differential expression of gene following viral infection
Measurement: gene expression by microarray

Increased expression (300):
ADNP2, MAP2K2, ABCC1, PIK3C2B, CBS, DBF4, TOMM70, RPP38, PARP3, PPM1G, MYH9, HOXB3, PPP6C, KIF22, BLTP2, FOSL2, LSM14A, DLAT, SREBF2, SPRY2, ECPAS, IPO7, MARCKSL1, MLLT10, ZNF609,
DNAJB12, PATZ1, FBXL14, PGRMC2, SLC7A1, HOXB7, DFFA, STRAP, XPO7, DLEU1, MARS1, BTN3A3, PRDX2, XRCC5, IGFBP3, MICB, DHCR7, SNX4, TAX1BP1, NOC2L, ZKSCAN1, ERC1, PI4KB, VEGFA, B3GALT5,
LPP, KANK1, ASXL1, CCT5, NDST1, CLDND1, RBBP8, FUBP1, KLHDC10, SNX3, SPG11, RSRC2, OSBP, HSP90AA1, LIG3, DGAT1, SFXN3, FUCA1, GRPR, BUB3, TRAF4, PSME3, TLN1, AGAP1, DCTN2,
CTNNA1, NUAK1, GIGYF2, PNPLA6, DHX57, MFAP1, DHX9, SEC63, ARHGEF7, HMGN1, PLOD3, CADM1, P2RY2, ETV5, TSR1, KHDRBS2, DMTF1, EIF5, MXI1, CASC3, SLC25A14, TATDN2, MERTK, CDC37, CHD3,
ESPL1, IER2, BICD2, PENK, BDNF, TSPAN5, LDOC1, ATP5F1C, HDAC6, SNCG, KXD1, MSH2, HMGA1, IGF2R, IARS2, IL6ST, SORD, HIP1, NSF, HDAC4, KPNB1, HNRNPAB, RBPJ, SYNE2, PWP2,
TBL1X, P4HA2, MBD1, VPS51, SEPTIN6, RXYLT1, ZBED4, NFATC2IP, SLC10A3, TOR1AIP1, PLA2G2A, TAF10, PMS1, VASP, KHSRP, BTD, CTSH, ATP1B1, PITRM1, DNAJA2, ADO, XBP1, AUH, ME3, VPS52,
FBXO28, TCP1, SRSF8, MAPRE1, FANCC, GARS1, TMCO1, SAT1, FLOT2, FARSA, DUSP6, CHEK2, BANF1, POLA1, TUSC2, PAPSS1, MAPKAPK5, RELA, HES1, NUP62, SEC31A, ATP6V0E1, TERF1, OSBPL3, MPST,
DYNC1I2, KLHL23, CPSF1, PSMC5, OXA1L, MSX2, ORC3, EP300, CDK4, HADH, CTSZ, GBF1, SET, CDC42, MYL12B, ZNF143, UBE2I, HPRT1, BMP6, AGL, RRP9, MLEC, VARS1, AHCY, IMPDH1,
ACP2, DRAP1, TPX2, RTN2, HSPA2, PTP4A2, HSPA4L, DOLK, POU6F1, PGRMC1, CDK11A, TUBB3, SPAG7, ALAS2, S100B, BLCAP, CDKN1A, AQR, TGFBR2, PHC2, ACP1, CLK3, SREBF1, RASA1, MCM6,
MGA, KDM4A, ICOSLG, NUPR1, TEAD4, TOMM34, ELF4, AGPAT1, NR3C1, ADRA2A, CD59, MARCHF2, NR4A1, HBEGF, ZFP36L1, RSL1D1, ARHGAP1, MSH3, FZD6, PSMC2, ITGB1, PRPF8, NUBP1, UNG, SULF1,
CIAPIN1, ELOVL5, SEPHS1, S1PR4, NDEL1, ATP6V0A2, LMNA, B4GALT4, HAO1, TIMELESS, DSTYK, WASHC4, UCP2, CDK5, COIL, ACOX3, GPD1L, GPR3, ERAL1, TMEM268, COPS5, BNIP3, FNDC3A, GRB2, HACD2,
TP53BP2, ROCK2, MANF, PRPF6, HBS1L, MTREX, COX7A2L, SEC23IP, APOC1, FLNA, N4BP2L2, SNX19, LTN1, PPP2CA, SEC24B, POM121, PLK3, NOS3, SRPK2, RRP12, ARHGAP32, TLE5, TSPYL4, APP, AHCYL1

Decreased expression (300):
NDUFB7, GATD3, NCOA2, CTCF, KLF5, TBCD, P2RX7, CKS2, NUDCD3, DTX4, CSNK1E, PRDX1, ENO1, SGSM3, MACIR, FOLR1, HNRNPA1, CDK10, PCF11, FAN1, IFT20, P2RY6, MPHOSPH6, ATF7, NDUFB8,
FBL, EIF4A2, PARN, TAGLN2, MVP, POLR2I, RPL10A, B2M, WDR7, SDHA, RABEPK, RIT1, AKR1A1, ZFTRAF1, DDX17, POLR3D, CCNO, MED13L, MATN4, SLC25A6, ELOVL2, FGL2, TET3, ABTB2, CHMP2A,
GPX4, GSTO1, RPS15A, GOLGA1, EIF3K, NFYB, DCTN3, RPL18, GALT, FZD2, LRRC15, UGT2B11, FRG1, EXOSC2, MYDGF, SLC35A3, E2F1, CENPA, ASB1, LINC02389, IDH3B, AARS1, LDB1, IL6R, AIP,
CLIC1, SLC7A11, EIF4E2, RPS27, PIK3R1, PSMA3, B9D1, INPP5J, MTOR, ZNF451, MFN2, NDUFA7, NUP214, ITGB5, CRYBB2, SNRPA, SUMO3, TOX4, NDUFA2, PLA2G10, PSMD11, STMN1, ITPA, UROD, FRMPD1,
S100A13, RPS16, MKRN1, RAD23A, RAB31, NDUFAF3, ASTN1, POLR2E, SYNGR3, MANBA, BRAP, COL10A1, EZH2, ADGRB2, PRCC, PGM1, SNU13, ERCC2, NSD2, JAK2, FTL, COG4, SLC22A5, WIPI2, HINT1,
RBFOX2, IFNA21, MGLL, TRIP6, TNPO3, ICAM4, F12, PRCP, TEP1, GFUS, MID2, SPR, DYNLT1, BTF3P13, FKBP1B, AQP3, FKBP2, ACAA2, KDM4C, RPL38, PDCD10, TUBGCP3, OR2H1, HADHB, ANXA6,
CEP164, GNAS, NOL7, TBP, IL18, TUBB7P, OLFML1, NRGN, TUG1, RRAGB, THOC1, ATP9A, PPP1CA, COA1, NDUFA1, RPS23, HIPK1, ATP7B, RGS12, NQO1, RPL10, HDGF, SEPHS2, GRM2, CACTIN,
MRPS12, VIPR2, FAM110B, TGFBI, CORO2B, ATP5MC3, MECOM, PPP1R3D, MAP3K12, SNRPF, CST2, MLN, COL21A1, RPL7, NEBL, SRC, UQCR11, BLVRA, TOB2, MAPKAPK3, TBX5, PRPSAP1, KYAT1, CDK5R2, PDPK1,
SSX3, FTO, INTS9, GSTT1, RAN, ST20, TP53BP1, ELOB, TRIM16, DPAGT1, TXN, PPP2R5B, CIRBP, KRT4, HPCAL1, RPL12, ZNF32, BCL2, IFT54, ZNHIT3, MRPL28, COMP, UQCRH, HTR7P1, RPL9,
JUND, FLT1, KDM1A, RPL34, PCCB, HECTD4, RPL19, NCAPH, SERPINB6, CACNA1E, AURKC, PLEK, DPT, PCNA, SLCO2B1, IFITM1, ID1, CKS1B, CDT1, LGALS1, CSTB, PTTG1IP, ACADVL, CREB3, BRD8,
SLC2A3, GAS1, RPS19, IFT27, PSMB1, USP12, TSPAN8, ADGRB1, AGPS, RPL31, SYNCRIP, DDX39A, GLA, RAPGEF2, ATF1, RPL22, TARBP2, OAZ1, CPSF4, CBX5, MORC3, PRRG1, DPYSL2, MYH7, PAFAH1B3,
NPHP4, HAP1, GCHFR, DBN1, JAG1, CDKN2A, PSKH1, TMT1A, SPG7, GJB1, PEPD, IGBP1, RPS28, PPP1R7, EZH1, NMT2, AMMECR1, RPS10, PARVA, MT2A, TIMM8A, CYC1, CCL23, POP5, PHB1

Study: GSE697
Link: http://www.ncbi.nlm.nih.gov/geo/query/acc.cgi?acc=GSE697
